Organism: Homo sapiens
Source: Enrichr library LINCS L1000 Chem Pert
Set type: genes differentially expressed after treatment with a drug or compound
Resource: https://clue.io/

Up-regulated or higher (146):
MIA2, LAMA3, GRTP1, FOSL2, CAPN9, GGA1, CAPZB, ADH5, BAP1, PHGDH, DDX52, POLG2, KYAT3, C3orf36, CAT, CCNL1, CLU, AKAP1, HSPH1, TRIM2, TAF9B, STK10, GAP43, FKBP3, ENSA,
C11orf71, GALC, ELK1, AQP4, ESRRA, FGF8, AURKA, COPE, CD1B, BIRC2, DSG2, KIAA0753, MAP3K4, DST, GAR1, DMAC2, AKR1C3, ATN1, CFH, ITFG1, DAG1, FAM182B, DLGAP2, CRH, HIGD1B,
GAB2, RETREG2, BEST2, CPN2, SLC35F6, BSPRY, CUL4B, TEF, SDHAF3, CMPK1, PROS1, EPHA3, TJP1, DNASE1L3, TEDC2, BABAM2, BNIP1, GTF2H3, ALAS1, ANAPC5, POGLUT2, COL18A1, AR, CD200, DHRS12,
AKR1C2, CEP68, ARID1A, BFSP2, ISOC1, ATF4, CCDC144A, FBXL14, ZNF586, NOTCH1, GNL3L, C1orf35, ARHGAP28, APBB2, DNMT3L, APBA1, GADD45A, HOMER3, CLEC16A, CPNE3, ABCD1, PLS1, FBXO24, DCUN1D4, CRISP1,
VCAM1, CCNA2, AKAP10, DUSP1, DMTN, CA14, BAX, APOE, PPIG, MLLT11, ADCK2, ALOX15, DPM2, GHR, TRIM13, ACOX3, ZNF593, HLA-F-AS1, HMOX2, CD8B, ALDH7A1, FOXO4, FYN, DNAH3, HERC6,
CA12, CCNA1, ARL4C, SNX6, PRCP, KCNQ1, FOXC2, KIT, GP2, COLGALT2, ANO2, AP3S2, COPZ2, ACTN2, FBXL6, PIN1, ATF5, CCDC59, GNAI3, EPS8L1, ZNF451

Down-regulated or lower (91):
CBS, LILRB3, CD6, CRIM1, FAT1, AURKA, CUL9, NALF1, GJB3, IFNGR1, CTRB2, ZNHIT2, TAF6, TIMP3, ASMT, PPP1CA, KCND3, CRHR2, CAPN1, RPAP1, NRP2, DAXX, ASGR1, CDX1, CDK5RAP3,
IFNA2, ZNF783, AKTIP, ZNF232, MTCL1, ID4, PCM1, IL15, PGGT1B, ZNF79, CEP57, ZNF787, EP300, SMNDC1, FGA, ALX3, COL6A1, ANKRD12, HTR3A, FAM149B1, PRDX6, BEX4, CADM1, YRDC, RABEPK,
CLN3, TMPRSS3, FBXO28, ATP6V1E1, MST1R, MVB12B, CAB39L, TUBB6, OR7C1, ATP5MG, CD81, METTL4, ACTR5, STAT5B, ZSCAN12, PRR15L, CHL1, HINT1, CASKIN2, GOLPH3, SH3BP5, GPR137, KIAA0509, OR7A5, GAL,
HUNK, ZNF148, FXYD7, CALY, FKBP1A, ZNHIT3, NIPSNAP1, DMAC2L, NPAS2, LDB3, ZNHIT6, HFE, CLCNKB, HUS1, NRIP3, IDH2

Set: CPC008 HT29 6H-ncgc00241357-01-10.0
